# Pitavastatin (Calcium)_SW48

Organism: Homo sapiens
Source: Harmonizome dataset Tahoe Therapeutics Tahoe 100M Perturbation Atlas
Set type: drug perturbation
Association: gene-drug perturbation associations by differential expression of gene following drug perturbation
Measurement: gene expression by RNA-seq

Pitavastatin (Calcium) perturbation in SW48 cell line (Tahoe Therapeutics)

Increased expression (100):
TOP1, CD55, MARK3, AREG, TXNRD1, JARID2, GPAT3, RALGPS2, RAB10, MYO5B, HSPA8, NDRG1, RCOR1, FERMT1, ESYT2, IER3, DSPP, SNX9, ITPRID2, DDIT4, GCLC, ITGA2, NUP58, ANKRD10, SEMA3B,
CDC42BPB, RNF145, ERRFI1, PTPN12, SLC4A7, ELL2, TPT1, DSC3, CHD1, ATP2B1, DSCAM, KCNK1, SLC7A11, RPS6KA3, NAMPT, MYH9, RPL3, S100A6, LRRFIP1, KLF6, HIVEP2, RAB6A, RHOB, NGLY1, RABGEF1,
MACF1, RREB1, ADAM17, GBE1, HOMER1, WAC, HSP90AA1, PLEK2, GRID1, RAP1GAP2, EZR, ITGB1, RTN4, BAIAP2L1, HILPDA, KLF5, EREG, KRT19, GRB10, PPP2R2A, CDCP1, KRT16, FAM107B, UCHL3, ARHGAP21,
USP3, STK4, ATP2B4, SLC20A1, RNASEH2A, SPATS2L, PHC2, ARL8B, ZFP36L1, DIAPH1, YWHAH, ANXA5, ABHD3, CD2AP, GARS1, TMEM41B, HIF1A, VSIG2, TJP2, RPS6KA5, MAP4K4, WDR43, LAMC2, FMNL2, IGF2BP2

Decreased expression (100):
CD36 IMMP2L RAD51B HMGA2 GAPDH OXR1 EGFR HSP90B1 NCEH1 CCSER1 NAALADL2 FHIT ACTG1 ATXN1 GPRC5A LMO7 DOCK5 PTMA AKAP9 PABPC1 VCL PPFIBP1 SLC2A1 ACTN4 EEF2
UBC SMYD3 EMP1 GPHN TBC1D5 CANX BCL2L1 FAT1 EXOC4 ITPKC RBM25 LOC102724023 MTUS1 VMP1 SGPP2 HDAC2 PHF14 EHBP1 FRAS1 PATJ MKI67 CENPF ANK3 TXNIP SMAD3
LRBA PRKDC KITLG SYNE2 PKP4 TBC1D22A AHNAK CUX1 SLCO1B3 ARL6IP1 MTAP NF1 P4HA1 PPP3CA AXIN2 RUNX2 RPS27A TOP2A ZCCHC7 ZBTB20 MED13L BRAF ANKRD17 EIF4G3 MGAT5
PARD3B FRMD5 RPS24 BIRC6 GOLGA4 CALU HPGD PDE4B SERINC5 NUP50 ECT2 CMSS1 FHL2 FER CLTC AOPEP BPTF MSI2 POTEF CD9 AKAP12 TTC3 PRELID2 PTPRK TNS3
